LJP009 HA1E 24H-KIN001-127-10
Homo sapiens, Enrichr library LINCS L1000 Chem Pert

Set type: genes differentially expressed after treatment with a drug or compound
Resource: https://clue.io/

Up-regulated or higher (51):
BST2, CES2, CLGN, CST6, CTSK, CYP51A1, DDX3Y, DEFB1, DHCR24, DHCR7, EBP, EIF1AY, ELOVL6, EREG, FDFT1, FDPS, FTH1, FUCA1, GRB10, HDGFL3, HMGCS1, HPGD, IDH1, IDI1, IFI27,
IFI44L, IFIT1, IRF7, ISG15, KDM5D, LAPTM4B, LDLR, LDOC1, MSMO1, MUC1, MX2, NPC1, NPY, NQO1, NRIP1, OAS1, RBM47, RPS4Y1, SFN, STAT1, TM7SF2, TMEM97, TRAPPC6A, TSC22D1, VAT1,
WDTC1

Down-regulated or lower (41):
ALCAM ANXA1 BGN CADM1 CAV1 COL9A3 CRABP1 CYTL1 DENND1B DIXDC1 DUSP11 EGR2 EIF5 FILIP1L IGFBP3 IGFBP5 INHBA KLF4 MFAP5 MGP MMP12 MRPL19 ODC1 P2RX5 PFKFB3
PLA2G2A PLOD2 S100P SERPINA1 SERPINE1 SNX7 SULF1 SYBU TCN1 TF TFF1 TFF3 THAP11 THBS1 UQCRC2 WNT5A
